T-Bet Centre Affinity Malaria GSE120728 1
Mus musculus, Enrichr library RNAseq Automatic GEO Signatures Mouse

Study: GSE120728
Set type: genes differentially expressed between conditions of a GEO RNA-seq study

Up-regulated or higher (249):
Tmem259, Siglec1, Chka, Zfp653, Lrrc71, Gm12191, Ggnbp1, Ppox, Serhl, Sp110-ps1, Gm8494, Phldb3, Rapgefl1, Gm28035, Col27a1, Cfap74, Gpr137, Rps6kb2, Adgrl3, Wdfy1, BC053393, Birc2, Ceacam16, Hook2, Acbd4,
Vmn2r96, Trim68, Slc37a4, Ppp1r12c, Tepsin, Ighg1, Tle1, Siglecg, Mical3, Gm9881, Zfp970, Mfhas1, Chkb, Shank1, Srp54a, Dhrsx, Miip, Dok3, Pick1, 2210016L21Rik, Slc26a8, Csad, Ptprs, Aopep, Luc7l3,
Haghl, Ccdc17, Zc3h7a, Ip6k2, Tm7sf2, Tnni3, Zfp956, Gm6264, Fam98c, Elmo3, Ccl22, Fnbp4, Znrf1, Uimc1, Zfp965, Pank4, Cdc42bpg, Stac2, Rccd1, Lrrc45, Carmil2, Cntnap1, Rpl13-ps3, Zfp966, Rpl9-ps4,
Zfp513, Mrgbp, Esyt3, Skic2, Vps16, Clk2, Hspa12b, Gpr55, Fuz, Gm14434, Dennd6b, Ap5z1, Rps13-ps1, Clasrp, 9930012K11Rik, Morn1, Fam221b, Rhbdd3, Rmdn1, Upf3b, Amn, 4833420G17Rik, Sh3gl1, Tincr, Pnpla6,
Dalrd3, Ebi3, Tchp, Snhg16, Gps2, Nxf1, Hdhd5, RP23-325D10.3, Cyp27a1, Ankrd33b, 9430015G10Rik, Abca7, Sirt7, Tnni2, Rasgrp4, Ccdc134, Ppan, Psg16, Safb2, Lmntd2, Hpgds, Nek8, Ddx55, Gm4631, Hmg20b,
Sapcd1, Gramd1a, Col11a2, Tcirg1, Zfp512b, Mus81, Aif1, Rida, Actr3b, Rac3, Gm7582, Adck5, Pabpn1, Gm20458, Pgs1, Mcf2l, Zfp276, Sclt1, Auh, 6030468B19Rik, Zfp973, Dvl1, Ankrd13d, Clk3, Shisa8,
Fam174b, Ak7, Prkcz, Ptpn18, Katnal2, Plk3, Acin1, Tagap1, Usp18, Snx11, Srpk3, Gm14410, Kpna2rt, Tpcn2, Hdac10, Wdr97, Eme2, Mier2, Pwwp3a, Zfp968, Trim34b, Hnrnpdl, Kmt5c, AC168977.1, Alkbh1,
Atg16l2, Gm15697, Gm4724, Pcyt2, Trim41, Gabbr1, Tatdn1, Mgat4b, Cep95, Gm14421, Hip1r, Zfp692, Ccdc163, Trim6, Uba7, Gtpbp2, Mrpl23, Shfl, Mthfsl, Yjefn3, Ell3, Tlcd1, Samd15, Doc2g, Zfp839,
Osgin1, Dhx57, Whamm, Aldoc, Cep89, Rps7-ps3, Map4k2, Zfp960, Aqp7, Secisbp2, Ccdc38, Ppp2r3d, Nxnl2, Dennd2d, Sugp2, Phkg2, Rasd1, Ppl, Pitpnm1, Dus3l, Tmem191, Stx4a, Arrdc1, Vps9d1, AC125149.3,
Fastk, Arhgap45, Sack1f, Ubxn11, Ktn1, Zbtb48, Rhbdl1, Gm8276, Dtx3, Erdr1x, Arhgap4, Rgl2, Clec4g, Sack1e, Iffo1, Fam193b, Brf1, Ccdc28b, Sppl2b, Rasal1, Ppp1r37, Plekhh3, Sytl1, Kctd2

Down-regulated or lower (249):
Wrn, BC023829, Plxna1, Blvrb, Cul7, Peli1, Vps26b, Etv5, Adss1, Cyb561, Srsf12, Hs3st1, Arl8b, Prkce, Ighe, Hif1a, Tbx21, Atxn7l3b, Stk3, Myo1f, Adam10, Pramel12, Ahcyl1, Kcnh6, Tmem100,
Xpot, Bcl9, Abtb2, Spry2, Evl, Casd1, Virma, Ncoa4, Prag1, Zdhhc5, Ankrd50, Ppp1cb, Spred2, Fbxw13, Cnbd2, Nphp3, Noct, Cd164, Me3, Xlr3b, Abcc4, Ptbp3, Zdhhc23, Dad1, Gpd2,
Stradb, Mctp2, Lrba, Prps1l3, Trps1, Shoc2, Trabd2b, Il2rb, Zbtb14, Art3, Rab31, Fmo1, Cemip2, Kpna4, Spn, Epm2a, Dr1, Nt5dc3, Erap1, Usb1, Epas1, 1810030O07Rik, Gtf2e1, Stk26, Ltf,
Tmem106b, Cers6, Ssh2, Ppp1r3e, Slc39a10, Gnai3, Abcb7, Akap12, Sacm1l, Spata9, Zfpm1, Cxcr3, Saraf, Scyl2, Lrrc41, Taf3, Pfkfb3, Atp1a1, C2cd2, Tanc2, Larp4, Nrip1, Atp6v1a, Plek, Slc41a1,
Tmem260, Cpm, Ffar3, Cpne3, Tmem43, Ighg2c, Polm, Stt3a, Camk2b, Ano6, Arhgap26, Ptpn9, Stim1, Tesk1, Cnot4, Tm9sf4, Slc48a1, Serinc3, Ctdsp2, Pkig, Nudt4, Ctnnd1, Kdm1b, Vipr1, Tmem254,
Akap17b, Iglv2, Pik3cg, Prr12, Kpna1, Cipc, Acss2, Nr3c1, Rap2c, Marchf6, Nup210, Usp9x, Prkaa1, Coa5, Nod1, Dennd4c, Klhl28, Tent5c, Man1a2, Snap29, Slc6a13, Gm9522, Ikzf5, Prkacb, Emilin2,
GM43796, Dcaf7, Slc43a1, Pank3, Cacng6, Itgb2, Prkca, Tspan4, Slc35c1, Cpox, Mtmr1, Leprotl1, Taf9b, Hs3st2, Arsb, Fig4, Dag1, Rgs3, Zyg11b, 2810025M15Rik, Tmed7, Srpra, Cnot6l, Slc38a6, Slc25a12,
Sgip1, Slc35b4, Atp6v0a2, Mims1, Slc44a1, Cux1, Acer1, Tspan14, Spg21, Slc25a51, Suclg2, Lars2, Dnajb12, Polr2b, Tmem115, Ext1, Dgcr2, Ttbk1, Rasal2, Plcd3, Was, Kpna2, Amd2, Dab2ip, Ptpn1,
Vkorc1l1, Pcdhga11, Adgre1, Sigmar1, Hadh, Klrb1c, Wipf1, Mmgt1, Exoc2, Srprb, Clcn5, Cacul1, Ngfr, Snrk, Galnt1, Rsu1, Mab21l2, Lin7c, Ubqln2, Phactr2, Enpp4, Prex1, Eya1, Mfsd6, Armcx2,
Cxcr5, Atf6, Ephb2, St3gal1, G6pdx, Zbtb33, Efr3a, Ark2n, Adgrl2, Nebl, Faf2, Urgcp, Tcf12, Pdzd2, Sema5a, Prpf8, Rnf43, Psen1, Galnt17, Cxcl10, Zmpste24, Gm13835, Slc39a14, Usp46
